Hydroxyurea_CHP-212
Homo sapiens, Harmonizome dataset Tahoe Therapeutics Tahoe 100M Perturbation Atlas

Hydroxyurea perturbation in CHP-212 cell line (Tahoe Therapeutics)

Set type: drug perturbation
Association: gene-drug perturbation associations by differential expression of gene following drug perturbation
Measurement: gene expression by RNA-seq

Increased expression (100):
DDX1, FAM13A, HELZ, NAMPT, RBPJ, SOS1, MEIS2, MAP3K1, PRRC2C, GOLGA4, ZMYM2, HIF1A, MAP1B, NUP58, WAC, GULP1, ACSL3, SPTBN1, NPEPPS, WDR45B, MYO6, RTN4, UBA6, NEK7, USP3,
ZNF292, EGLN1, PICALM, XPO1, APP, SCAF11, ITPRID2, RAB6A, MEF2A, PTK2, PAPOLA, PPP2R2A, AOPEP, XRN2, DTNA, SSBP2, GNG2, NCKAP1, ADGRG6, BNIP3, PNISR, PELI1, PKM, KMT2E, REV3L,
CLTC, PRPF40A, DSCAM, LIMCH1, ATP13A3, USP34, SPAG9, WDR43, YWHAZ, TPR, BIRC6, KDM6A, PDS5B, TENT5A, OGA, AFF4, DPH6, PPP1CB, HNRNPU, ARHGEF12, CLINT1, DHX9, KMT2C, RLF, SETD5,
GNA13, TLK2, PSME4, CSNK1G1, MAP3K2, SRPK2, KCTD3, MLLT10, FDFT1, NDRG1, CTNNB1, CNOT2, BCKDHB, SMCHD1, PIAS2, YTHDC1, CSDE1, ADAM9, AP3B1, PUM2, GPCPD1, ANGPT1, AKAP10, PDPK1, TRIO

Decreased expression (100):
VCL, LSAMP, EXT1, NRG1, RBMS3, PTPRD, LINGO2, ACTG1, ZSWIM6, TPM1, NALF1, HSP90B1, TLE4, ST6GALNAC3, NPAS2, ANTXR1, MAPK10, MCL1, AKAP12, CPED1, BPTF, RPTOR, LRFN5, TRIB2, THSD4,
IGFBP3, COL1A1, MYH9, MYO1E, SLIT2, EGR1, HSPA5, PLAT, THBS1, PRKCA, NREP, FNDC3A, UNC5C, RNF213, CEMIP, COL3A1, PCBP3, AEBP2, IGFBP5, MAML2, INTS6, SMYD3, GSE1, ASH1L, FRMD4A,
TIMP2, TMSB10, DACH2, TAS2R14, TRPS1, FAM107B, CTNND1, TPM4, STK38L, ZNF804A, CUX1, BICD1, PDE3A, LARGE1, SIK2, GOLGB1, ACTN1, PTPRM, RAD51B, ZC3H11A, ADGRB3, CALD1, PDLIM5, GLCCI1, DDX17,
FLT1, LPP, COL4A6, AFF3, ACTN4, DNAH14, AGAP1, ADAMTS1, RNF150, CNTN4, CADM2, BCAS3, IL1RAPL1, RPS6, KCTD16, HDAC4, CACNA2D1, VMP1, GPC6, ANKHD1, HOMER1, PACS1, IMMP2L, PRKCE, PBX1
